Organism: Homo sapiens
Source: Harmonizome dataset Carcinogenome Chemical Perturbation Carcinogenicity Signatures
Set type: small molecule perturbation
Association: gene-small molecule perturbation associations by differential expression of gene following small molecule perturbation
Measurement: gene expression by L1000 assay

Increased expression (15):
- INTS3 (integrator complex subunit 3)
- KLHL21 (kelch like family member 21)
- AGR2 (anterior gradient 2, protein disulphide isomerase family member)
- SNAP25 (synaptosome associated protein 25)
- TCEA2 (transcription elongation factor A2)
- ACAA1 (acetyl-CoA acyltransferase 1)
- HDGFL3 (HDGF like 3)
- MICALL1 (MICAL like 1)
- SATB1 (SATB homeobox 1)
- ABHD4 (abhydrolase domain containing 4, N-acyl phospholipase B)
- RPP38 (ribonuclease P/MRP subunit p38)
- VGLL4 (vestigial like family member 4)
- COMP (cartilage oligomeric matrix protein)
- IGFBP3 (insulin like growth factor binding protein 3)
- GET1 (guided entry of tail-anchored proteins factor 1)

Decreased expression (12):
PSMB8 TES ITFG1 GDF15 SLC25A46 XPO7 PMM2 TENT4A PSMB9 FAIM NISCH ZNF23

Set: CRCGN016_MCF10A.WT.HP_24H:F10
eugenol 100.46 um perturbation at 24 h in MCF10A.WT.HP (Carcinogenome)
